Organism: Homo sapiens
Source: Enrichr library LINCS L1000 CRISPR KO Consensus Sigs
Set type: genes differentially expressed after knockdown, knockout, mutation or overexpression of the named gene
Resource: https://maayanlab.cloud/sigcom-lincs/#/Download

Up-regulated or higher (245):
HMGB1, PTMA, POLE3, R3HDM4, ZNF721, SEC23A, DPYD, CDKN2C, OLFM1, TMEM204, TBL1X, HMMR, ACTL6A, TNC, SMARCA1, NELFCD, PPP1R16B, ZNF160, COPS4, PPP1R1A, CDKN3, NCAPG, CPA3, SNX11, SRC,
PHLDA1, SCD, GINS2, THYN1, COCH, TBL1XR1, IFT52, MEIS2, LSM5, TESC, IKBKE, RANBP1, ITGAE, DMBT1, ZMIZ1, SLC37A4, GOLPH3L, PRKAR1A, RGS5, PRR11, PSRC1, CXCL14, PSIP1, SNRNP40, KIF15,
ANP32E, CUL4B, TMED2, PKM, TMBIM4, OGFOD3, SMARCA4, BCL7B, HOXC6, TMEM158, LRRC40, DEK, CPNE1, SUZ12, CPB1, DCXR, PKIA, CDK1, HAUS2, ANXA5, NSL1, CCNF, PNKP, GOLGA8A, TMEM106B,
ASPM, ATP6V1D, SP3, RBM3, TRMT5, SMC1A, ARL6IP1, MS4A1, MMD, TMX1, FBXO5, HADH, DEAF1, ZBTB18, RPS17, PCP4, NTS, DLK1, ALDOC, ACTB, RRM1, TXNDC9, RBX1, TARDBP, GTF2H3,
SALL2, OXCT1, SLC6A8, UBB, SKP2, ZW10, ACTR3, PRKD3, MCM6, NDUFA5, SREBF1, FASN, CHMP6, ATP8B1, RGS1, PRKCA, MEX3D, JCHAIN, HAUS4, NIPSNAP2, HMGB2, MAOB, ITGB3BP, LYZ, LUC7L3,
BUB3, NUP37, OSBPL8, BIRC5, MAD2L1, AKR7A2, PRIM1, IL13RA2, SNRPG, PRPS2, CDH2, PRPF4, GTSE1, TTK, NTRK2, CD2, RAD21, MOCOS, TIA1, AKR7A3, ANGEL2, UNG, NRGN, STMN1, TCF7,
HLA-DPB1, DEFA6, NEK2, EXOSC4, TK1, P4HB, A2M, APOH, HMGN2, ID1, NUP107, CCNB2, RACGAP1, SUV39H1, DEFA5, DLG5, MXRA7, IGFBP5, COMMD8, RSAD1, PTTG1, CDC20, TBX3, GNG10, AQP1,
GNG11, PAFAH1B1, MSANTD2, INSIG1, PMF1, CD200, KIF18B, CTNNAL1, MORF4L1, NES, OIP5, TCEAL9, VBP1, NUP43, SRP9, TMEM123, ELOVL6, KIF20A, CKAP2, HS2ST1, ZDHHC6, STT3A, DPYSL3, DUT, TAF5,
TMEM165, CKB, CAPZA2, GTF2H5, VCAM1, CBX3, NMU, POLE2, AURKA, PPA2, USP1, SLC2A4RG, AIDA, CCNB1, CSE1L, ZDHHC4, ARG2, PFN1, CNN3, RPA3, SLC16A1, PPP2R3C, FSTL1, LBR, APLP2,
ITM2A, PSMA2, EIF5A, DHX40, PRKDC, CEP170, SERPINI1, HOXC10, MCUB, CCNA2, DLGAP5, SIRT3, HGSNAT, WIF1, CDC7, TXLNA, HNRNPH1, NUSAP1, NPY, PRDX2

Down-regulated or lower (242):
CEBPB CAP2 SLPI CYP24A1 EIF1AY S100A14 FHL2 ADAM10 MGLL SERPINB5 HTRA1 CCL20 LAMB3 HSPA6 ANXA4 TNNC1 COBL TNFRSF21 UBE2L6 BTG2 MUC16 TUFT1 PPL USP18 ESRP1
WDR7 SYNGR3 GABRP STX3 CTSD TP53I3 CFB CSTB CXCL8 EPCAM TIPARP ITGAM PFKP IFIT3 POLD4 DAAM1 LIMK2 RARRES1 RRAD YBX3 EFNA1 BCL3 ANXA3 IFIH1 DTX4
NFATC3 ALDH3B1 ADAMTS5 CYP4B1 GADD45A IFI27 SULT1A1 CALB1 OPTN JUP S100P KYNU CTSV SCGB2A1 TACSTD2 ISG15 MYC VLDLR AKR1C3 FZD5 CP RRAGD KLK5 OSR2 MICAL1
CSTA EGFL6 GPRC5A CPM QPRT HSPB1 S100A8 CCND3 PTP4A1 MX1 DNAJC2 AKR1C1 F2RL1 SERPINB2 ITIH5 CYP1B1 ANXA1 ACOT13 TENT5A TSPAN8 KLF5 MLPH HTATIP2 MVP TNFRSF10B
CEACAM6 DEFB1 ACKR3 KLF4 BAMBI KANK1 MFAP5 ASRGL1 NEU1 RAB11FIP1 RIPK2 CXADR CLIC5 NUDT9 CHST15 ZBED2 GSTP1 TAP1 SOX4 SCEL PINK1 IER5 NCF2 UPK1B AKR1C2
MUC5B ZFP36 TCTA CCN2 KDM5D KRT7 PMAIP1 MYOF ZMAT3 AHNAK2 FOXD1 HERC5 MAP1LC3B DUSP14 TGFA TCIM NAMPT CLDN10 MSLN KLK10 TIMM22 BTG1 KRT23 IRS2 FTH1
PDHX AMOTL2 DDX3Y DSP IGF1R MYO5A CDKN1A CLTB PIEZO2 HSPB8 TNIP1 HOMER3 S100A12 FMOD IFI44L SLC6A14 CRK AOC1 TRIP6 MTCH1 AZGP1 DHRS9 KLF6 NT5E TRIM16
TMBIM1 HSPA1A PERP PRSS23 SIK1 SPP1 FXYD3 RNF44 MLLT11 CD58 CHAC1 ZIC1 HMOX1 INAVA NXN CD55 KLK11 CRYAB KLK7 SLC1A1 RPS4Y1 RBMS1 S100A9 TNFRSF12A IFIT1
PODXL CASP10 RND3 AKR1B10 CLDN1 PKP2 CDH1 TMCC1 ALOX5AP AKAP12 DNAJB2 CYP1A1 SFRP4 LCN2 FOS TSPAN1 BHLHE41 SLC4A4 ATF3 PLBD1 BAX GPRC5B CDA RBM47 STOM
GAB2 NRCAM PPP1R15A GCNT3 HSPA2 SLC7A11 FOSL2 ZNF706 HLA-DQA1 CARMIL1 RALA SCGB1D2 CSRP2 AHNAK PTK2B PSAP TARBP1

Gene set: IMP3
